Organism: Homo sapiens
Source: Harmonizome dataset LINCS L1000 CMAP Chemical Perturbation Consensus Signatures
Set type: small molecule perturbation
Association: gene-small molecule associations by differential expression of gene following small molecule perturbation
Measurement: gene expression by L1000 assay

Increased expression (1):
- RPA3 (replication protein A3)

Decreased expression (1):
- PLA2G15 (phospholipase A2 group XV)

Gene list: SA-1459481
